CPC020 VCAP 6H-BRD-A48631911-10.0
Homo sapiens, Enrichr library LINCS L1000 Chem Pert

Set type: genes differentially expressed after treatment with a drug or compound
Resource: https://clue.io/

Up-regulated or higher (48):
CLTA, GMNN, CLPX, ZC3H7B, GYG2, CEP72, RPA3, COL1A1, EIF5A, ARHGAP28, C6orf47, ABL1, IDH2, PDIA6, FUT9, GNB5, CHRDL1, CLEC7A, DPM2, CRISP1, MSH6, ADH5, SPP1, BATF, IGFBP2,
NAXD, CD58, CA12, CFAP45, CACYBP, GUF1, DNAJC9, OXA1L, CDK2, EP400, ANXA11, EZH1, JPT2, IGFBP1, ADAMTS2, SIRT3, CDC45, NOTCH1, CBFA2T2, BBIP1, CIZ1, PTGES, DSG2

Down-regulated or lower (6):
ETS1, ZNF148, MIS18A, FAM234B, GNL3L, DCAF6
